# BRD-K69093885

Organism: Homo sapiens
Source: Harmonizome dataset LINCS L1000 CMAP Chemical Perturbation Consensus Signatures
Set type: small molecule perturbation
Association: gene-small molecule associations by differential expression of gene following small molecule perturbation
Measurement: gene expression by L1000 assay

Increased expression (267):
FAM32A CIAO3 PEF1 PTPN6 HTATSF1 TSN EFCAB14 THRA GSR FLOT1 CHMP7 GRIK2 LEPROTL1 LOC730101 CMKLR1 GMIP ALDH3A2 MAP4K1 PLCB4 RIMBP2 MAP2K6 SF3B4 PSMB1 EFHD1 CSF1
DLX6 GNL1 ORAI3 CDC42 TBL2 NELFE UXS1 VPS16 MED12 PCGF2 NECAP2 QRSL1 LASP1 PRSS21 NUP88 PSG7 ZNF302 TUB CDK16 GDI2 GTF2E2 HAMP HNRNPC CRMP1 EMC1
DNAJC1 TRO HDHD5 FTSJ1 HNRNPH3 NPPB CYP26B1 TPX2 UBE2D3 DDX25 HMGCL UST TMEM131L SPAG7 KLHL36 FLT3LG USF2 WFDC8 SF3A3 GPBP1L1 APAF1 PIH1D1 TNFRSF1B STX8 COG7
ZNF395 VASH1 WWP2 RAP1A NFIX PAK2 SRPRB SAFB PGRMC1 CHERP PAPSS2 FYN GRPR GAGE1 IFT70A GIMAP5 DDX39A GLG1 SLC2A6 CHMP2A HIPK2 MBTPS1 C3AR1 MPL SERP1
H6PD PHF21A EPB41L2 SLC29A2 ZNF580 TOP2A SEC13 IL27RA HDAC1 USP11 DNASE1L3 CD2BP2 TRAPPC6A TRMT1 AARS1 SF3B2 SIX3 TP53BP2 MARK4 PPFIBP1 EIF4G1 SART3 EXT2 TNFSF18 WAS
ABCA3 OLFM1 TOM1 NUP205 PARL TRIT1 BCKDHA HCFC1 MASP2 GLP1R SLC2A3 HSDL2 RAD23A WDR7 MTHFD2 CER1 RAB27B NUP62 MAGEH1 PSMB6 SCGB2A2 SYT17 POLH ZBTB22 FAM13A
RFXANK ERLIN1 ZNF862 ISYNA1 PMF1 RAB13 CACNA2D1 CD68 ITPR2 ERCC1 TENM4 TTLL1 DDAH2 AQP6 SSRP1 TMEM248 YJU2B PCBD1 RRBP1 CCND3 JUNB TNPO3 OR10H1 VPS52 SHTN1
EMILIN2 DIAPH2 SLC17A5 LEPR SLC30A5 UCP2 UNC13A CLDN5 CFDP1 EIF3I SOCS3 TPK1 CYFIP1 ABCB11 CNGB3 SAMSN1 HTR5A TNK1 IFT140 FOXA2 PEX6 ZNF155 PIM1 SMARCAL1 PSG4
ECHDC3 CCL24 LRRC8B ZMYM4 EIF2B3 LTB CHGA RRAS ADCY9 SYNE3 GRM8 NFE2L3 ESYT1 CETP TBC1D8B GORASP1 TBXAS1 NSFL1C P3H2 LGALS8 ULBP1 MMP12 IGSF6 STYXL1 HSD17B4
CNBP LRP6 PPP2CB UBA2 GTF2A1 MAP1S PXDN GMFG PFDN6 TBCB GRK6 MMUT FOSB MID1IP1 WNT5A MAGED2 LRRC61 STXBP1 ADGRL1 HCP5 PRB3 DAPK2 TJP3 DBH FAM110B
PCDH12 CST1 MTCH1 HOXC10 OVOL2 PRPSAP2 PHAF1 TRMT5 FBRS S100A6 TBC1D5 ATP8B2 CDS2 EIF2B5 ZNF467 HLTF ERAL1

Decreased expression (358):
PSPC1, SYTL2, INAVA, ZBTB33, LIM2, H2BC13, MRPL36, TLK2, TIMM22, EPHX3, KIF5C, RAVER2, CAPN6, TIAM2, FEZ1, QTRT2, H3-3B, BEST1, CADM1, SMURF2, TNFRSF21, CCP110, LMTK1, FN3K, FIS1,
ARAP2, HOPX, MOS, CEP152, SLC7A4, LY6D, ZKSCAN7, TDRKH, LAD1, PPY, LOC283683, AVP, IVL, DIXDC1, GALR3, OR2F2, OR11A1, SPOCK1, BRCA2, PRKACB, LYZL6, PVT1, FCF1, GJB5, PPCDC,
OMD, FGF1, C11orf21, FANCI, PDIA2, ITGA7, FCGR1A, SKIL, NYX, FGFBP1, HTR2B, KCNMB4, ZBTB25, SLC7A9, CELA2B, SHCBP1, TUBD1, SLC4A8, C1QTNF3, GPR135, HSPB7, ECE2, REXO2, LYPD3, MICB,
TSC22D2, PDX1, PDE4C, ACSBG1, POLQ, KPNA1, ZCCHC4, OR2J3, ADGRG1, ABCB1, NUDT9, SOD3, EML3, YWHAH-AS1, UPK1A, HAPLN2, H3C1, S1PR5, RAD52, FSCN2, BEAN1, XPNPEP2, UPK3A, PPM1D, SLC24A3,
TMEM158, CT62, ZMYM2, KLK12, H4C1, MLH3, EMILIN1, CAPN10, SEMA6A, TGS1, CEBPA, CTSE, SOBP, JPT1, NRL, MAPKBP1, SMTN, MTERF3, NUP58, STIMATE, SERPINI2, NUCB2, MAP4K5, SCAF4, PGM5,
EXOC6B, PTPRD, TRIM33, CPA2, WDHD1, MINDY2, PRIM1, TMEM151B, PKIA, SHH, MICAL2, CDH7, PARP11, COL4A6, DNAH17, ZSWIM1, ZBTB10, KIFC3, OPLAH, NXPE3, MYO5A, ATP5F1E, ADAM30, ZNF236, TMEM35A,
PRELID3A, SLC35D1, ZNF556, AP4E1, SPAG4, PPP1R12B, HRH3, ABCA2, ARPC5L, ADPGK, APBB1, COL10A1, ZBED1, HAUS6, RIGI, KCNMB1, CCDC47, GIPR, CELA3A, SEC14L5, TCF21, RPL13P5, PLXNB3, EPN3, PPY2P,
MPDZ, MMP2, PARPBP, DNAAF8, PCDH7, KANK1, GNB5, OGN, NKX2-5, PCDHA6, REXO4, KCNK12, MST1, GLT8D2, EFR3A, MAK, NAA16, CC2D2B, IDH2, RXFP3, PF4V1, MN1, NAALADL1, GALNT3, STRADA,
TACO1, ERG, R3HCC1L, ISLR, TSPYL4, TAF1A, CELA2A, FUT7, POLR3G, LRCH1, NKAPD1, MLLT3, ORC6, DTWD1, HTR4, SCUBE2, SEPTIN6, CAPRIN2, KIAA1549L, MNS1, GALR2, BMP7, PIK3C2A, PCDH9, CTNND2,
MED13, SLC5A2, ZNF37BP, CGB3, RPAIN, INHBA, SFRP4, XCR1, XYLB, CEP290, ACTL7A, MRPL52, IKBKG, DUSP7, SLC49A3, SAXO6, YOD1, ANXA9, SETD2, CTAGE11P, H2AC8, FMO5, DGCR5, ZNF536, DEPDC5,
OR6A2, PITPNA, DISC1, CRYAA, CANT1, RGS12, SACS, ZNF770, IDUA, ZNF362, TSPYL1, GRIK3, ZBTB44, GDF9, PARD6B, MRPL46, CLDN6, HSPB6, LOXL3, ZNF211, ZNF609, H1-3, KRT36, RLBP1, RNF123,
HERC3, USPL1, SNHG20, HIC1, ADAM2, SPINK1, NPHP1, DENND1B, VENTXP1, POLG2, TBX4, GCM1, FNDC8, PRKCG, FOXD3, TMED3, OR10H2, PMFBP1, GNRH1, ALOX12, TMPRSS15, TSPO2, NUFIP1, BPESC1, GPR25,
PARG, SPAG11B, CTRB2, TYRP1, KLRG1, PHLDA3, QPCT, UGT2A3, CTRL, PRELP, NHERF4, ZBTB6, PSME4, MPIG6B, CDK17, PDLIM2, DDX42, SLC31A2, OR7A10, NEIL3, C1orf35, CNP, OVOL1, ZNF184, PCDH8,
COQ2, TGFBI, PLN, ZNF623, SCTR, PTENP1, TPH1, NLRP3, PDLIM5, FLT3, NAA40, ROCK2, KRT6A, PRSS3, CEACAM3, MCHR1, IREB2, QPCTL, B3GALT5, RPL38, AOC1, NSUN3, ASPN, PNOC, LY6G5C,
KCNAB2, BECN1, DNA2, SMCHD1, ZNF365, CWH43, MYH11, RHOB
